CPC020 HT29 6H-BRD-K64517075-10.0
Homo sapiens, Enrichr library LINCS L1000 Chem Pert

Set type: genes differentially expressed after treatment with a drug or compound
Resource: https://clue.io/

Up-regulated or higher (66):
- SNCA (synuclein alpha)
- MAP2K2 (mitogen-activated protein kinase kinase 2)
- PAX4 (paired box 4)
- ADCY2 (adenylate cyclase 2)
- HNRNPA3 (heterogeneous nuclear ribonucleoprotein A3)
- DCAF10 (DDB1 and CUL4 associated factor 10)
- DNAH9 (dynein axonemal heavy chain 9)
- IL27RA (interleukin 27 receptor subunit alpha)
- ERLIN1 (ER lipid raft associated 1)
- MVB12B (multivesicular body subunit 12B)
- RPAIN (RPA interacting protein)
- PPFIBP2 (PPFIB scaffold protein 2)
- B9D2 (B9 domain containing 2)
- NPTN (neuroplastin)
- ZWILCH (zwilch kinetochore protein)
- JPT2 (Jupiter microtubule associated homolog 2)
- BTBD2 (BTB domain containing 2)
- UBQLN2 (ubiquilin 2)
- APOE (apolipoprotein E)
- MT1G (metallothionein 1G)
- DDX31 (DEAD-box helicase 31)
- IGFBP1 (insulin like growth factor binding protein 1)
- PTGDR (prostaglandin D2 receptor)
- OR2B2 (olfactory receptor family 2 subfamily B member 2)
- GRID2 (glutamate ionotropic receptor delta type subunit 2)
- CBLL1 (Cbl proto-oncogene like 1)
- PATJ (PATJ crumbs cell polarity complex component)
- IL22RA1 (interleukin 22 receptor subunit alpha 1)
- MEIS3P1 (Meis homeobox 3 pseudogene 1)
- MAIP1 (matrix AAA peptidase interacting protein 1)
- MTMR7 (myotubularin related protein 7)
- STX1A (syntaxin 1A)
- ZKSCAN4 (zinc finger with KRAB and SCAN domains 4)
- DRD2 (dopamine receptor D2)
- CCL25 (C-C motif chemokine ligand 25)
- LOX (lysyl oxidase)
- FOXRED2 (FAD dependent oxidoreductase domain containing 2)
- ERG28 (ergosterol biosynthesis 28 homolog)
- TRIM13 (tripartite motif containing 13)
- CDC14A (cell division cycle 14A)
- JUN (Jun proto-oncogene, AP-1 transcription factor subunit)
- C2CD5 (C2 calcium dependent domain containing 5)
- CEP76 (centrosomal protein 76)
- ARHGEF18 (Rho/Rac guanine nucleotide exchange factor 18)
- ZWINT (ZW10 interacting kinetochore protein)
- RGS9 (regulator of G protein signaling 9)
- HSD17B11 (hydroxysteroid 17-beta dehydrogenase 11)
- CPD (carboxypeptidase D)
- SMC1A (structural maintenance of chromosomes 1A)
- ASRGL1 (asparaginase and isoaspartyl peptidase 1)
- CDHR1 (cadherin related family member 1)
- CYP2W1 (cytochrome P450 family 2 subfamily W member 1)
- GYS1 (glycogen synthase 1)
- DTL (denticleless E3 ubiquitin protein ligase adapter)
- NCR3 (natural cytotoxicity triggering receptor 3)
- DNAJC6 (DnaJ heat shock protein family (Hsp40) member C6)
- DYNC2LI1 (dynein cytoplasmic 2 light intermediate chain 1)
- NBR1 (NBR1 autophagy cargo receptor)
- ATP11A (ATPase phospholipid transporting 11A)
- PTPRC (protein tyrosine phosphatase receptor type C)
- SYDE1 (synapse defective Rho GTPase activating protein 1)
- ACSF2 (acyl-CoA synthetase family member 2)
- ADH5 (alcohol dehydrogenase 5 (class III), chi polypeptide)
- PLCE1 (phospholipase C epsilon 1)
- COPS8 (COP9 signalosome subunit 8)
- MTMR2 (myotubularin related protein 2)

Down-regulated or lower (20):
PLCB3, FLAD1, IGHM, ATP5MJ, RETREG2, ADAMTS2, CEP57, GP2, PHGDH, UBE2L6, HSPH1, STAT5B, CCL5, RAI14, IFNA2, GABRR2, PTK2, DUSP4, DAXX, MELK
